Organism: Homo sapiens
Source: Harmonizome dataset LINCS L1000 CMAP Signatures of Differentially Expressed Genes for Small Molecules
Set type: small molecule perturbation
Association: gene-small molecule associations by differential expression of gene following small molecule perturbation
Measurement: gene expression by L1000 assay

Increased expression (64):
- CDH11 (cadherin 11)
- ID4 (inhibitor of DNA binding 4)
- CLEC2B (C-type lectin domain family 2 member B)
- ITM2A (integral membrane protein 2A)
- BTG2 (BTG anti-proliferation factor 2)
- GPM6B (glycoprotein M6B)
- DCN (decorin)
- VLDLR (very low density lipoprotein receptor)
- MARCKSL1 (MARCKS like 1)
- MFAP5 (microfibril associated protein 5)
- PDGFRA (platelet derived growth factor receptor alpha)
- DUSP6 (dual specificity phosphatase 6)
- CD24 (CD24 molecule)
- FST (follistatin)
- SESN1 (sestrin 1)
- FZD7 (frizzled class receptor 7)
- SRPX (sushi repeat containing protein X-linked)
- POSTN (periostin)
- BGN (biglycan)
- 1060P11.3
- IGF2BP3 (insulin like growth factor 2 mRNA binding protein 3)
- RGS5 (regulator of G protein signaling 5)
- COMP (cartilage oligomeric matrix protein)
- AKR1B1 (aldo-keto reductase family 1 member B)
- ACTA2 (actin alpha 2, smooth muscle)
- FHL1 (four and a half LIM domains 1)
- SFRP1 (secreted frizzled related protein 1)
- SERPINE2 (serpin family E member 2)
- PDGFD (platelet derived growth factor D)
- CCN2 (cellular communication network factor 2)
- UCHL1 (ubiquitin C-terminal hydrolase L1)
- GAS1 (growth arrest specific 1)
- SPRY1 (sprouty RTK signaling antagonist 1)
- ABCA8 (ATP binding cassette subfamily A member 8)
- HOPX (HOP homeobox)
- ALDH1A3 (aldehyde dehydrogenase 1 family member A3)
- CILP (cartilage intermediate layer protein)
- COL10A1 (collagen type X alpha 1 chain)
- COL14A1 (collagen type XIV alpha 1 chain)
- THBS4 (thrombospondin 4)
- XIST (X inactive specific transcript)
- CCNG2 (cyclin G2)
- MYH11 (myosin heavy chain 11)
- HECA (HECA ribonucleoprotein granule regulator)
- HEY1 (hes related family bHLH transcription factor with YRPW motif 1)
- PTGIS (prostaglandin I2 synthase)
- F2R (coagulation factor II thrombin receptor)
- THBS2 (thrombospondin 2)
- ITGBL1 (integrin subunit beta like 1)
- AKR1B10 (aldo-keto reductase family 1 member B10)
- CCNG1 (cyclin G1)
- VCAN (versican)
- CSGALNACT1 (chondroitin sulfate N-acetylgalactosaminyltransferase 1)
- ABHD4 (abhydrolase domain containing 4, N-acyl phospholipase B)
- SAT1 (spermidine/spermine N1-acetyltransferase 1)
- ASPN (asporin)
- ZMAT3 (zinc finger matrin-type 3)
- LPAR6 (lysophosphatidic acid receptor 6)
- GSPT2 (G1 to S phase transition 2)
- PTGER4 (prostaglandin E receptor 4)
- SOX4 (SRY-box transcription factor 4)
- NFIB (nuclear factor I B)
- SFRP4 (secreted frizzled related protein 4)
- CPE (carboxypeptidase E)

Decreased expression (21):
- TNFRSF21 (TNF receptor superfamily member 21)
- ALOX5 (arachidonate 5-lipoxygenase)
- EIF1AY (eukaryotic translation initiation factor 1A Y-linked)
- DDX3Y (DEAD-box helicase 3 Y-linked)
- CYB5A (cytochrome b5 type A)
- POLE2 (DNA polymerase epsilon 2, accessory subunit)
- SLC39A4 (solute carrier family 39 member 4)
- HSPA1A (heat shock protein family A (Hsp70) member 1A)
- PFKFB3 (6-phosphofructo-2-kinase/fructose-2,6-biphosphatase 3)
- PHLDA2 (pleckstrin homology like domain family A member 2)
- DDIT4 (DNA damage inducible transcript 4)
- CDC25A (cell division cycle 25A)
- JMJD6 (jumonji domain containing 6, arginine demethylase and lysine hydroxylase)
- CXCL13 (C-X-C motif chemokine ligand 13)
- CLIC5 (CLIC family member 5)
- MUC16 (mucin 16, cell surface associated)
- PNP (purine nucleoside phosphorylase)
- BST2 (bone marrow stromal cell antigen 2)
- RRS1 (regulator of ribosome synthesis 1)
- KDM5D (lysine demethylase 5D)
- SRSF7 (serine and arginine rich splicing factor 7)

Gene set: BRD-A18328003_GDC-0980_HS578T_3_h_0.12_um
